Gene set: LJP006 HME1 24H-CGP-60474-10
Species: Homo sapiens
Database: Enrichr library LINCS L1000 Chem Pert
Set type: genes differentially expressed after treatment with a drug or compound
Resource: https://clue.io/

Up-regulated or higher (112):
- A2M (alpha-2-macroglobulin)
- ABCA1 (ATP binding cassette subfamily A member 1)
- ACAT2 (acetyl-CoA acetyltransferase 2)
- ACKR3 (atypical chemokine receptor 3)
- ADA2 (adenosine deaminase 2)
- ADAMDEC1 (ADAM like decysin 1)
- ADD3 (adducin 3)
- ALDH2 (aldehyde dehydrogenase 2 family member)
- ALDH5A1 (aldehyde dehydrogenase 5 family member A1)
- AMFR (autocrine motility factor receptor)
- ANKRD36B (ankyrin repeat domain 36B)
- ASRGL1 (asparaginase and isoaspartyl peptidase 1)
- ATP2B2 (ATPase plasma membrane Ca2+ transporting 2)
- ATP5MG (ATP synthase membrane subunit g)
- BCL11A (BCL11 transcription factor A)
- BLNK (B cell linker)
- CADM1 (cell adhesion molecule 1)
- CCL8 (C-C motif chemokine ligand 8)
- CD3E (CD3 epsilon subunit of T-cell receptor complex)
- CD4 (CD4 molecule)
- CD84 (CD84 molecule)
- CERS6 (ceramide synthase 6)
- CFD (complement factor D)
- CILP (cartilage intermediate layer protein)
- CKB (creatine kinase B)
- CLEC7A (C-type lectin domain containing 7A)
- CLU (clusterin)
- COBLL1 (cordon-bleu WH2 repeat protein like 1)
- COL3A1 (collagen type III alpha 1 chain)
- CREBL2 (cAMP responsive element binding protein like 2)
- CXCL10 (C-X-C motif chemokine ligand 10)
- CYB561 (cytochrome b561)
- DMXL2 (Dmx like 2)
- EGR1 (early growth response 1)
- EIF5A (eukaryotic translation initiation factor 5A)
- EPHB2 (EPH receptor B2)
- EPHX1 (epoxide hydrolase 1)
- FAXDC2 (fatty acid hydroxylase domain containing 2)
- FLRT2 (fibronectin leucine rich transmembrane protein 2)
- FOS (Fos proto-oncogene, AP-1 transcription factor subunit)
- FOSB (FosB proto-oncogene, AP-1 transcription factor subunit)
- FTH1 (ferritin heavy chain 1)
- GPM6A (glycoprotein M6A)
- GPNMB (glycoprotein nmb)
- GPX3 (glutathione peroxidase 3)
- GSTM3 (glutathione S-transferase mu 3)
- GUCY1A1 (guanylate cyclase 1 soluble subunit alpha 1)
- GUCY1B1 (guanylate cyclase 1 soluble subunit beta 1)
- GUK1 (guanylate kinase 1)
- HLA-DQA1 (major histocompatibility complex, class II, DQ alpha 1)
- HRG (histidine rich glycoprotein)
- ID3 (inhibitor of DNA binding 3)
- IDS (iduronate 2-sulfatase)
- IGFBP5 (insulin like growth factor binding protein 5)
- IGFBP7 (insulin like growth factor binding protein 7)
- IQCK (IQ motif containing K)
- ISG15 (ISG15 ubiquitin like modifier)
- ITFG1 (integrin alpha FG-GAP repeat containing 1)
- ITGAV (integrin subunit alpha V)
- KCNJ2 (potassium inwardly rectifying channel subfamily J member 2)
- KMO (kynurenine 3-monooxygenase)
- LEFTY1 (left-right determination factor 1)
- LOC100505650
- LRRC17 (leucine rich repeat containing 17)
- LTBP1 (latent transforming growth factor beta binding protein 1)
- MAN2A2 (mannosidase alpha class 2A member 2)
- MATN2 (matrilin 2)
- MEIS1 (Meis homeobox 1)
- MLLT11 (MLLT11 transcription factor 7 cofactor)
- MMP12 (matrix metallopeptidase 12)
- MMP9 (matrix metallopeptidase 9)
- MXI1 (MAX interactor 1, dimerization protein)
- NGRN (neugrin, neurite outgrowth associated)
- NUPR1 (nuclear protein 1, transcriptional regulator)
- OS9 (OS9 endoplasmic reticulum lectin)
- OVGP1 (oviductal glycoprotein 1)
- PAX8 (paired box 8)
- PCBP2 (poly(rC) binding protein 2)
- PDCD4 (programmed cell death 4)
- PDE1A (phosphodiesterase 1A)
- PEX11A (peroxisomal biogenesis factor 11 alpha)
- PLBD1 (phospholipase B domain containing 1)
- POLR2I (RNA polymerase II subunit I)
- PTCH1 (patched 1)
- PTN (pleiotrophin)
- PTPRD (protein tyrosine phosphatase receptor type D)
- RGS5 (regulator of G protein signaling 5)
- RHOQ (ras homolog family member Q)
- RNASET2 (ribonuclease T2)
- RSAD2 (radical S-adenosyl methionine domain containing 2)
- RUBCNL (rubicon like autophagy enhancer)
- SCG5 (secretogranin V)
- SDC2 (syndecan 2)
- SEL1L3 (SEL1L family member 3)
- SERPINA5 (serpin family A member 5)
- SERPINF1 (serpin family F member 1)
- SNHG32 (small nucleolar RNA host gene 32)
- SPON1 (spondin 1)
- STC1 (stanniocalcin 1)
- STK38L (serine/threonine kinase 38 like)
- TKTL1 (transketolase like 1)
- TLR4 (toll like receptor 4)
- TNFSF10 (TNF superfamily member 10)
- TPD52 (tumor protein D52)
- TPD52L1 (TPD52 like 1)
- TSPAN7 (tetraspanin 7)
- TUSC3 (tumor suppressor candidate 3)
- VNN1 (vanin 1)
- VTCN1 (V-set domain containing T cell activation inhibitor 1)
- XIST (X inactive specific transcript)
- ZNF91 (zinc finger protein 91)
- ZSCAN18 (zinc finger and SCAN domain containing 18)

Down-regulated or lower (91):
- TIPARP (TCDD inducible poly(ADP-ribose) polymerase)
- NNMT (nicotinamide N-methyltransferase)
- SOX9 (SRY-box transcription factor 9)
- FABP5 (fatty acid binding protein 5)
- HSPA8 (heat shock protein family A (Hsp70) member 8)
- PLK2 (polo like kinase 2)
- TCN1 (transcobalamin 1)
- AURKA (aurora kinase A)
- MKI67 (marker of proliferation Ki-67)
- PHLDA1 (pleckstrin homology like domain family A member 1)
- RAE1 (ribonucleic acid export 1)
- CSE1L (chromosome segregation 1 like)
- MYBPC1 (myosin binding protein C1)
- S100P (S100 calcium binding protein P)
- CDC20 (cell division cycle 20)
- NKX3-1 (NK3 homeobox 1)
- HSPH1 (heat shock protein family H (Hsp110) member 1)
- MRPS30 (mitochondrial ribosomal protein S30)
- UAP1 (UDP-N-acetylglucosamine pyrophosphorylase 1)
- NPY1R (neuropeptide Y receptor Y1)
- DNAJC9 (DnaJ heat shock protein family (Hsp40) member C9)
- KRT15 (keratin 15)
- JMJD6 (jumonji domain containing 6, arginine demethylase and lysine hydroxylase)
- KRT14 (keratin 14)
- IDI1 (isopentenyl-diphosphate delta isomerase 1)
- DDIT4 (DNA damage inducible transcript 4)
- DKK1 (dickkopf Wnt signaling pathway inhibitor 1)
- PUF60 (poly(U) binding splicing factor 60)
- PNP (purine nucleoside phosphorylase)
- RPL27A (ribosomal protein L27a)
- KLK5 (kallikrein related peptidase 5)
- PPP3CA (protein phosphatase 3 catalytic subunit alpha)
- ANXA3 (annexin A3)
- TYMS (thymidylate synthetase)
- TRAPPC3 (trafficking protein particle complex subunit 3)
- RPS11 (ribosomal protein S11)
- UBE2C (ubiquitin conjugating enzyme E2 C)
- GAS1 (growth arrest specific 1)
- CDC42 (cell division cycle 42)
- KRT17 (keratin 17)
- SLC38A2 (solute carrier family 38 member 2)
- ITGA6 (integrin subunit alpha 6)
- DNAJB1 (DnaJ heat shock protein family (Hsp40) member B1)
- LDLR (low density lipoprotein receptor)
- LTF (lactotransferrin)
- PRSS23 (serine protease 23)
- SEPTIN9 (septin 9)
- IGFBP4 (insulin like growth factor binding protein 4)
- TOP2A (DNA topoisomerase II alpha)
- DUSP6 (dual specificity phosphatase 6)
- PCNA (proliferating cell nuclear antigen)
- UBE2S (ubiquitin conjugating enzyme E2 S)
- TGFBR2 (transforming growth factor beta receptor 2)
- RPS4Y1 (ribosomal protein S4 Y-linked 1)
- DCLK1 (doublecortin like kinase 1)
- TRIM29 (tripartite motif containing 29)
- KRT5 (keratin 5)
- SERPINB5 (serpin family B member 5)
- FHL2 (four and a half LIM domains 2)
- NUP62 (nucleoporin 62)
- IER5 (immediate early response 5)
- TSPAN4 (tetraspanin 4)
- AQP3 (aquaporin 3 (Gill blood group))
- KRT7 (keratin 7)
- FOSL1 (FOS like 1, AP-1 transcription factor subunit)
- AGTR1 (angiotensin II receptor type 1)
- PLK1 (polo like kinase 1)
- TM4SF1 (transmembrane 4 L six family member 1)
- GABRP (gamma-aminobutyric acid type A receptor subunit pi)
- CAB39 (calcium binding protein 39)
- ARNT2 (aryl hydrocarbon receptor nuclear translocator 2)
- CA2 (carbonic anhydrase 2)
- GRWD1 (glutamate rich WD repeat containing 1)
- HPGD (15-hydroxyprostaglandin dehydrogenase)
- TUBA4A (tubulin alpha 4a)
- G3BP1 (G3BP stress granule assembly factor 1)
- PTX3 (pentraxin 3)
- CCNA2 (cyclin A2)
- FZD7 (frizzled class receptor 7)
- S100A8 (S100 calcium binding protein A8)
- CYTL1 (cytokine like 1)
- SFN (stratifin)
- BAG3 (BAG cochaperone 3)
- MAFF (MAF bZIP transcription factor F)
- TXLNA (taxilin alpha)
- CLTC (clathrin heavy chain)
- SYNCRIP (synaptotagmin binding cytoplasmic RNA interacting protein)
- SCAND1 (SCAN domain containing 1)
- LBR (lamin B receptor)
- STEAP1 (STEAP family member 1)
- TFAP2C (transcription factor AP-2 gamma)
